Gene set: HPS4
Species: Homo sapiens
Database: Harmonizome dataset LINCS L1000 CMAP CRISPR Knockout Consensus Signatures
Description: Hermansky-Pudlak syndrome 4. This gene encodes a protein component of biogenesis of lysosome-related organelles complexes (BLOC). BLOC complexes are important for the formation of endosomal-lysosomal organelles such as melanosomes and platelet dense granules. Mutations in this gene result in subtype 4 of Hermansky-Pudlak syndrome, a form of albinism. Alternative splicing results in multiple transcript variants. [provided by RefSeq, Aug 2012] (NCBI Entrez Gene Database, 89781)
Link: https://ncbi.nlm.nih.gov/gene/89781
Set type: gene perturbation
Association: gene-gene associations by differential expression of gene A following perturbation of gene B
Measurement: gene expression by L1000 assay

Increased expression (248):
MAP7, LTF, SLC15A2, BASP1, MYB, XPO7, HS2ST1, PPM1H, LRIG1, CDC20, KYNU, DLK1, ABCC4, COL4A5, TARBP1, TCIM, MUC16, NR2F2, MAP3K5, RPP38, CP, TMOD1, DEPP1, GABRP, SCGB2A1,
IRS2, VLDLR, SPARCL1, SPRED2, DNAJA3, HBD, MAGED1, ACTG2, GALNT7, GYG1, C3, GRIA2, WFDC2, MYBPC1, SPON1, TACSTD2, ESRP1, MSLN, SERPINA1, MEIS1, ARID4A, NR2F1, SCGB1A1, CXCL10, SLC24A3,
SLC39A6, PLCB1, GEM, B4GALT5, CRISP3, SPEN, SLC44A4, COPS7A, SERPINB8, GPM6A, SCUBE2, TMPRSS4, EPCAM, AKR1C2, A2M, SERPINA3, C7, TSPYL5, S100P, NUDT9, LAPTM4B, AZU1, KIF1B, UGT2B28, ANP32A,
GNAS, PRTN3, CFB, MFHAS1, WT1, PRKCA, PDLIM3, FOXA1, BBOF1, SETD5, CLGN, SERPINA6, ALCAM, RAD23B, HNRNPA1, HP, SVIL, SLC26A2, BHLHE40, ASRGL1, PCYOX1L, CHPT1, KANK2, LINC00623, MACF1,
SOBP, CCL15, TDP1, GREB1, PIP4K2A, NAV3, PRG2, MPO, IRS1, TMEM100, CHN2, PEA15, RXYLT1, GCH1, LGR5, ELANE, SFRP4, PLAT, ADARB1, CADPS2, SERBP1, SCG5, COQ8A, COG5, ASXL2,
WDR7, MSMB, RIPK2, ZFP36L2, RARRES1, TBC1D8, RERE, ID4, MECOM, IGF1, ATP2A2, MYCL, GALNT3, SLC22A4, IMPDH2, FAM171A1, CXCL9, CADM1, EEF2, AHSP, QDPR, RPS6KC1, TESMIN, MAGEA3, DAZAP2,
MLEC, RPS4Y1, PBX1, PRPF19, SEPTIN9, ARHGEF10, PSME4, AHI1, KCNN2, MMP7, PRUNE2, CELSR1, ADAM28, SSX2IP, PIK3R1, TRIM14, ACTA1, APEX1, ATP5F1C, UCP2, PROM1, CSRP3, GLUL, CD74, PIGB,
TAPBP, NCALD, HOXB2, NPY, SLC1A3, CYTH1, GCLC, PDZRN3, AGT, CREB3L1, CCL5, AKR1C3, SLC39A14, COL15A1, KHDRBS3, PIP5K1B, PDP1, SOX9, LRBA, ANOS1, SLN, LMCD1, ANXA3, SORT1, CS,
TJP2, NME7, UCK2, PDIA5, TNIK, SPAG6, MCCC2, CDK2AP1, SLC43A1, TMEM47, DES, KLF9, GUCY2C, DIPK1A, DUSP10, SNTB1, SFTPD, NEBL, HUWE1, H2AX, LIPT1, WIPI1, TNC, TTN, MYL1,
CNTN1, AKR1C1, SLPI, RPRD1A, TNKS, IL20RA, SIAH2, ME2, TLR4, BMPR1A, PITRM1, AIFM1, SFTPA2, SLC27A2, BAMBI, TEX2, CYTL1, DNAJC12, PREPL, PRC1, APOA2, CLASP2, ACSL5

Decreased expression (249):
LSM5, EIF5A, TSPAN4, BMP4, MDFIC, ASS1, CXCL14, ARHGAP29, CASP2, ATP6V1D, TCTA, PLAAT3, NDRG1, S100A10, HERPUD1, TXLNA, FIS1, EIF2S3, MT1X, ADIRF, DEGS1, LGALS4, HOXC6, FXYD2, POU2AF1,
LITAF, PDZK1IP1, CA12, FST, SEPTIN10, CEACAM7, AOC1, CLTB, SDC1, HLA-DQA1, MXRA5, IGFBP6, AMIGO2, GNAI1, HSPA1A, ACKR3, MFAP5, KCNJ16, MB, UPP1, CAV2, CEACAM5, RNF128, PLS3, GPNMB,
GNG11, DKK1, RBM47, CCNE2, POLR2L, MET, BLNK, PHLDA2, SPINK1, AREG, REG1A, NUTF2, SOWAHC, CSRP2, PLK2, BGN, CAV1, GUK1, VAMP8, NRN1, MAFB, MSN, PRODH, TAX1BP3, BMP2,
EMP2, SKAP2, SPON2, PHGDH, MALL, TGFA, SLC67A1, CCNA2, FGFR1, SPRR1A, EZR, AMOTL2, COXFA4L2, CAPG, CFD, GAS6, FSTL1, CRABP1, COMP, TMEM45A, LY6D, CAPZA2, LY96, AHNAK2, PPFIBP2,
FA2H, PDHX, BNIP3, CHIC2, DDT, PRDX2, IFI6, SNAI2, MMP3, TSPO, INHBB, ALOX15B, MZB1, SQSTM1, CRABP2, QPCT, DSTN, CLEC3B, CYP27B1, PLIN2, KRT8, ARSL, HAPLN1, PHLDA1, INAVA,
MAGT1, NR3C1, XIC, F2RL1, UFM1, HMGN3, S100A7, SPINK5, SLC26A3, SULT1C2, SPRR2B, PLAU, GPR137B, DNTT, ABCG2, CA4, BUD31, ELOC, SLC3A1, CST6, APOBEC3G, ATP8B1, CLCA4, KRT20, NUPR1,
AEBP1, GUSBP3, FZD2, RAD21, CRIM1, GLTP, HILPDA, LY6E, AKR1B10, REG1B, NDUFV2, LAMB1, CEACAM6, FLNB, RASA4, PPP1R16B, YIPF5, ZG16, RBM26, WTAP, IFITM2, GLS, THBS2, SPRR1B, SHCBP1,
TMEM243, NMU, GDPD3, RBM3, NOTCH1, ABHD6, MT1E, CRCT1, CXCL13, GINS4, SLC6A8, POLR2D, ATP5ME, CTNNB1, PIK3C2B, SH3BGRL3, COX17, EIF1AX, TBCA, RAB38, PDCD4, F2R, DUOX2, PFDN4, REX1BD,
PLK1, LPCAT1, RHCG, PDLIM4, ANXA1, RPS27L, TES, GOLGA8A, KLF5, EPB41L3, PI3, CDH16, POLR2J2, AKIRIN1, IFT25, HOPX, RABEP2, NDUFB7, ADM, S100A11, IGFBP3, SLC25A1, PTGES, SERPINB9, PLA1A,
TUBA4A, TNIP1, ZNF160, STK39, NETO2, HMOX1, DDIT3, FBLN2, ZMAT3, MDK, PPP1R3C, TMT1A, ZNF586, SLC2A6, PPP1R14D, LORICRIN, FTH1, PYGL, STMN2, VAMP1, CITED2, EIF3M, MRPL23, ECHDC3
